Organism: Homo sapiens
Source: Enrichr library LINCS L1000 Chem Pert
Set type: genes differentially expressed after treatment with a drug or compound
Resource: https://clue.io/

Up-regulated or higher (81):
- ABCF2 (ATP binding cassette subfamily F member 2)
- ADCY9 (adenylate cyclase 9)
- AGER (advanced glycosylation end-product specific receptor)
- ANK2 (ankyrin 2)
- ARMH3 (armadillo like helical domain containing 3)
- B9D2 (B9 domain containing 2)
- BCKDHB (branched chain keto acid dehydrogenase E1 subunit beta)
- BTF3P11 (basic transcription factor 3 pseudogene 11)
- CALU (calumenin)
- CCDC91 (coiled-coil domain containing 91)
- CD53 (CD53 molecule)
- CDC14A (cell division cycle 14A)
- CLEC7A (C-type lectin domain containing 7A)
- CNOT8 (CCR4-NOT transcription complex subunit 8)
- COLGALT2 (collagen beta(1-O)galactosyltransferase 2)
- COPS7B (COP9 signalosome subunit 7B)
- COPS8 (COP9 signalosome subunit 8)
- CYBB (cytochrome b-245 beta chain)
- CYP1A2 (cytochrome P450 family 1 subfamily A member 2)
- DNAJC6 (DnaJ heat shock protein family (Hsp40) member C6)
- DOCK6 (dedicator of cytokinesis 6)
- DTNA (dystrobrevin alpha)
- DTX2 (deltex E3 ubiquitin ligase 2)
- DYNC1LI2 (dynein cytoplasmic 1 light intermediate chain 2)
- EIF5A (eukaryotic translation initiation factor 5A)
- EPHB2 (EPH receptor B2)
- EPS8 (EGFR pathway substrate 8, signaling adaptor)
- ERAL1 (Era like 12S mitochondrial rRNA chaperone 1)
- FRMPD4 (FERM and PDZ domain containing 4)
- GABBR2 (gamma-aminobutyric acid type B receptor subunit 2)
- GRID2 (glutamate ionotropic receptor delta type subunit 2)
- HAX1 (HCLS1 associated protein X-1)
- HBB (hemoglobin subunit beta)
- HTT (huntingtin)
- ID4 (inhibitor of DNA binding 4)
- IDH3G (isocitrate dehydrogenase (NAD(+)) 3 non-catalytic subunit gamma)
- IER3IP1 (immediate early response 3 interacting protein 1)
- IFI44L (interferon induced protein 44 like)
- IFNW1 (interferon omega 1)
- IGF2R (insulin like growth factor 2 receptor)
- IGFALS (insulin like growth factor binding protein acid labile subunit)
- IGSF3 (immunoglobulin superfamily member 3)
- IL22RA1 (interleukin 22 receptor subunit alpha 1)
- INPP5B (inositol polyphosphate-5-phosphatase B)
- IPPK (inositol-pentakisphosphate 2-kinase)
- KCNA3 (potassium voltage-gated channel subfamily A member 3)
- KIF22 (kinesin family member 22)
- KLHL27 (kelch like family member 27)
- KNL1 (kinetochore scaffold 1)
- LBP (lipopolysaccharide binding protein)
- LIG3 (DNA ligase 3)
- LONP2 (lon peptidase 2, peroxisomal)
- NEU2 (neuraminidase 2)
- NOS2 (nitric oxide synthase 2)
- NOTCH2 (notch receptor 2)
- NR2E3 (nuclear receptor subfamily 2 group E member 3)
- NR4A3 (nuclear receptor subfamily 4 group A member 3)
- NRF1 (nuclear respiratory factor 1)
- NRP1 (neuropilin 1)
- NSUN6 (NOP2/Sun RNA methyltransferase 6)
- NTRK2 (neurotrophic receptor tyrosine kinase 2)
- PHC1 (polyhomeotic homolog 1)
- PLA2G2E (phospholipase A2 group IIE)
- PLEKHH3 (pleckstrin homology, MyTH4 and FERM domain containing H3)
- PPIA (peptidylprolyl isomerase A)
- PPID (peptidylprolyl isomerase D)
- PPP2R5D (protein phosphatase 2 regulatory subunit B'delta)
- PTMA (prothymosin alpha)
- PTPRC (protein tyrosine phosphatase receptor type C)
- PVALB (parvalbumin)
- PVR (PVR cell adhesion molecule)
- RADX (RPA1 related single stranded DNA binding protein, X-linked)
- RENBP (renin binding protein)
- RETSAT (retinol saturase)
- RGS9 (regulator of G protein signaling 9)
- SEC63 (SEC63 protein translocation regulator)
- TBC1D1 (TBC1 domain family member 1)
- TGFBR2 (transforming growth factor beta receptor 2)
- TP53AIP1 (tumor protein p53 regulated apoptosis inducing protein 1)
- WDR59 (WD repeat domain 59)
- ZNF10 (zinc finger protein 10)

Down-regulated or lower (113):
- ABCC2 (ATP binding cassette subfamily C member 2)
- ABCD2 (ATP binding cassette subfamily D member 2)
- ABCF1 (ATP binding cassette subfamily F member 1)
- ABLIM1 (actin binding LIM protein 1)
- ACTB (actin beta)
- ACVRL1 (activin A receptor like type 1)
- ADCY2 (adenylate cyclase 2)
- ADH5 (alcohol dehydrogenase 5 (class III), chi polypeptide)
- AGK (acylglycerol kinase)
- ALDOC (aldolase, fructose-bisphosphate C)
- AMACR (alpha-methylacyl-CoA racemase)
- AMDHD2 (amidohydrolase domain containing 2)
- ANGPTL2 (angiopoietin like 2)
- ANKRD10 (ankyrin repeat domain 10)
- ANO2 (anoctamin 2)
- AQP1 (aquaporin 1 (Colton blood group))
- ARG2 (arginase 2)
- ARHGAP25 (Rho GTPase activating protein 25)
- ARID5B (AT-rich interaction domain 5B)
- ARL4D (ARF like GTPase 4D)
- ATP2C1 (ATPase secretory pathway Ca2+ transporting 1)
- ATP9A (ATPase phospholipid transporting 9A)
- BABAM2 (BRISC and BRCA1 A complex member 2)
- BHLHE40 (basic helix-loop-helix family member e40)
- BPIFA1 (BPI fold containing family A member 1)
- C2 (complement C2)
- C6orf62 (chromosome 6 open reading frame 62)
- CALM1 (calmodulin 1)
- CAMK1G (calcium/calmodulin dependent protein kinase IG)
- CAPNS1 (calpain small subunit 1)
- CAPRIN1 (cell cycle associated protein 1)
- CARMIL1 (capping protein regulator and myosin 1 linker 1)
- CASKIN2 (CASK interacting protein 2)
- CASP3 (caspase 3)
- CCDC33 (coiled-coil domain containing 33)
- CCDC40 (coiled-coil domain 40 molecular ruler complex subunit)
- CCL18 (C-C motif chemokine ligand 18)
- CCN2 (cellular communication network factor 2)
- CD3G (CD3 gamma subunit of T-cell receptor complex)
- CD4 (CD4 molecule)
- CD6 (CD6 molecule)
- CITED2 (Cbp/p300 interacting transactivator with ED-rich tail 2)
- COL19A1 (collagen type XIX alpha 1 chain)
- COL9A2 (collagen type IX alpha 2 chain)
- CRB1 (crumbs cell polarity complex component 1)
- CREBBP (CREB binding lysine acetyltransferase)
- CTRL (chymotrypsin like)
- CYLD (CYLD lysine 63 deubiquitinase)
- CYP27B1 (cytochrome P450 family 27 subfamily B member 1)
- DAXX (death domain associated protein)
- DBP (D-box binding PAR bZIP transcription factor)
- DDX19A (DEAD-box helicase 19A)
- DNAJA3 (DnaJ heat shock protein family (Hsp40) member A3)
- DYRK1B (dual specificity tyrosine phosphorylation regulated kinase 1B)
- EDNRB (endothelin receptor type B)
- EED (embryonic ectoderm development)
- EGFR (epidermal growth factor receptor)
- ERAP1 (endoplasmic reticulum aminopeptidase 1)
- FKBP4 (FKBP prolyl isomerase 4)
- FN1 (fibronectin 1)
- FOXC2 (forkhead box C2)
- GCFC2 (GC-rich sequence DNA-binding factor 2)
- GNPDA1 (glucosamine-6-phosphate deaminase 1)
- GPR161 (G protein-coupled receptor 161)
- HAT1 (histone acetyltransferase 1)
- HSPH1 (heat shock protein family H (Hsp110) member 1)
- ICAM1 (intercellular adhesion molecule 1)
- ICAM3 (intercellular adhesion molecule 3)
- IGHM (immunoglobulin heavy constant mu)
- IPO13 (importin 13)
- JADE2 (jade family PHD finger 2)
- JMJD6 (jumonji domain containing 6, arginine demethylase and lysine hydroxylase)
- KAT6A (lysine acetyltransferase 6A)
- KIF14 (kinesin family member 14)
- KLHL21 (kelch like family member 21)
- LHX1 (LIM homeobox 1)
- LIPA (lipase A, lysosomal acid type)
- MELK (maternal embryonic leucine zipper kinase)
- MNAT1 (MNAT1 component of CDK activating kinase)
- NRG1 (neuregulin 1)
- OSGIN1 (oxidative stress induced growth inhibitor 1)
- OXA1L (OXA1L mitochondrial inner membrane insertase)
- PHGDH (phosphoglycerate dehydrogenase)
- PLP1 (proteolipid protein 1)
- PLSCR3 (phospholipid scramblase 3)
- PLSCR4 (phospholipid scramblase 4)
- PLXDC1 (plexin domain containing 1)
- PLXNA1 (plexin A1)
- PPP1R17 (protein phosphatase 1 regulatory subunit 17)
- SKIC2 (SKI2 subunit of superkiller complex)
- SLC22A1 (solute carrier family 22 member 1)
- SLC25A14 (solute carrier family 25 member 14)
- SLC29A1 (solute carrier family 29 member 1 (Augustine blood group))
- SLC3A2 (solute carrier family 3 member 2)
- SMNDC1 (survival motor neuron domain containing 1)
- SORBS3 (sorbin and SH3 domain containing 3)
- SPAG7 (sperm associated antigen 7)
- SRGN (serglycin)
- STAT3 (signal transducer and activator of transcription 3)
- STAT5B (signal transducer and activator of transcription 5B)
- TMCO1 (transmembrane and coiled-coil domains 1)
- TMEM97 (transmembrane protein 97)
- USP14 (ubiquitin specific peptidase 14)
- ZNF586 (zinc finger protein 586)
- ZNF783 (zinc finger protein 783)
- ZNF79 (zinc finger protein 79)
- ZNF839 (zinc finger protein 839)
- ZNHIT2 (zinc finger HIT-type containing 2)
- ZNHIT6 (zinc finger HIT-type containing 6)
- ZSCAN12 (zinc finger and SCAN domain containing 12)
- ZSCAN16 (zinc finger and SCAN domain containing 16)
- ZYX (zyxin)
- ZZEF1 (zinc finger ZZ-type and EF-hand domain containing 1)

Gene set: CPD002 MCF7 6H-daunorubicin hydrochloride-10.0
